BEX3
Homo sapiens, CM4AI KOLF21J CRISPRi Gene Perturbation Atlas, Harmonizome

Up-regulated genes (269):
ABCB1, ABCB11, ACER1, ACTA1, ACTL8, ADISSP, AGAP3, AKNAD1, AKR1C2, AMDHD1, AMER1, AMHR2, ANGPTL5, ANKRD40CL, ANKRD62, AOC1, APLNR, APOBEC3C, APOBEC4, APOL1, ARPC5L, ATP5PB, B3GALT4, BAG1, BSX,
C17orf107, C19orf67, C2CD4B, CCDC198, CCN5, CCNC, CCR4, CD300LG, CFAP96, CFHR3, CGB7, CHMP4A, CHRNB4, CIB4, CLEC2A, CLEC4F, CLPX, CMPK2, CNGB1, CNTFR, COG3, COLEC10, CORO2B, COX4I2, COX7B2,
CPA5, CPO, CPZ, CRHR1, CXCL13, CYP2C9, CYP2E1, CYSTM1, DCAF4L1, DEFB107B, DLX3, DMRT1, DMRTC1, DNAH8, EFCAB9, EMX2, ENTPD3, ENTREP2, EXOC1L, FAM135B, FAM78B, FAM81B, FEZF2, FGF10, FGF8,
FLOT1, FNDC5, FRK, FRMD4A, GAD1, GALNT15, GARIN6, GFI1, GIPC3, GNAT3, GOLGA8N, GOLGA8Q, GOLGA8T, GP1BB, GPAA1, GPNMB, GPR150, GPRC6A, GRAP2, H2AC1, H2BC1, H2BW2, H3C13, HAUS3, HAVCR2,
HBM, HES4, HIVEP3, HLA-DMB, HLA-DQA2, HLX, HMX1, HNF1A, HS6ST2, HSPA1L, HSPA6, HSPE1, HTATSF1, IGIP, IL21, IL22RA1, IL37, IL9, IMPG1, IP6K3, IPO8, ISLR2, ITGAD, ITGAX, ITK,
KLRF2, KRT77, LAMB3, LAMB4, LCT, LPA, LPAR5, LRRC53, LRRC56, LY6G6D, MAB21L3, MAGEB1, MALL, MCIDAS, MEI1, MFSD6L, MINDY4B, MMP13, MORN3, MPC2, MROH2A, MSX1, MUC13, MYO7B, MYOM3,
NDP, NEUROD2, NFIX, NME5, NNAT, NOTCH2NLR, NPIPA7, NPIPB9, NR1H4, NXF3, NYX, OR52E5, OR52H1, OR9H1, OTP, P2RX5, PAX3, PAX6, PCDHA7, PCDHB6, PDCD6, PDE2A, PDPK1, PENK, PF4V1,
PIK3C3, PKLR, PLCD4, PLCZ1, PLEKHA6, PLEKHS1, PNMA5, POF1B, POP1, PRRX1, PSMA8, PSMC5, PTPN2, PTPRC, RBIS, RFXAP, RGS22, RGS9BP, RHCG, RNASE6, RNF183, RNF212, RNF227, RPS6KA5, RTL5,
S100A1, SAE1, SAP30L, SCGB3A1, SEC14L3, SEPTIN14, SERPIND1, SERPINI1, SETSIP, SH2D6, SKOR1, SLC11A1, SLC17A8, SLC18A3, SLC25A2, SLC2A5, SLC38A8, SLFN12L, SMIM41, SMNDC1, SP100, SP9, SPEM1, SRGAP3, STARD6,
STEAP3, STK32C, STMND1, STPG3, STX19, TACR2, TAL1, TBC1D2B, TCEA3, THBD, THSD1, TLL2, TMEM132C, TMEM139, TMEM9, TMPRSS4, TP53INP2, TPSAB1, TRIM7, TSPAN1, TSPAN10, TSPYL4, TTC16, TWF1, TWIST1,
UBA7, UCP1, UMODL1, VBP1, VSTM4, VWA5B2, VWA7, WDR59, WFDC13, WNT8B, XCL1, XYLT2, ZBTB38, ZCCHC12, ZG16B, ZNF397, ZNF506, ZNF691, ZNF70
